Organism: Homo sapiens
Source: Enrichr library Table Mining of CRISPR Studies
Set type: hits from tables of published CRISPR screens

Genes (35):
PRDM16 HCRT NPY SLC17A6 SIM1 HSD11B1 CRH UCP1 PPARGC1A GCK LEP CARTPT GHSR G6PC1 NR3C1 TBP AVP CIDEA NMB PCK1 KLF4 FKBP5 TRH AGRP BDNF
GAD2 MC3R POMC GAD1 SLC32A1 TSC22D3 MC4R PYGL HPRT1 IRS1

Gene list: Numbers assays reference sequence information, PMC6444294 (Table1)
Study: PMC6444294
